# Tryptamine Proligand Ahr Monoamine GSE39812 2

Organism: Mus musculus
Source: Enrichr library RNAseq Automatic GEO Signatures Mouse
Set type: genes differentially expressed between conditions of a GEO RNA-seq study

Up-regulated or higher (250):
Gpr132, Rmdn2, Myo6, Hoxb3, Dnajb9, Gvin1, Prr16, Impact, Sbk1, Smg8, Cnnm4, Crtc3, Rigi, Galnt4, Amd2, Por, Ptprq, Prr14, Mrtfa, Ccar2, Tnfaip2, Acvr1, Adh7, E130308A19Rik, Cavin2,
Unc5b, Sass6, Slc12a6, Atxn7, Zbtb8a, Spry4, Wdr5b, Tcerg1, Bach2, Crybg3, Nfe2l2, St6gal1, Spta1, Syngap1, Dnmbp, Fbxo32, Zswim4, Ajuba, Sox4, Vgf, Tmem71, Cyp2s1, Yod1, Sipa1l2, Synpo,
Ppm1k, Trp53inp2, Trappc9, Txlnb, Slc41a1, Suv39h2, Spag1, Cdkal1, Sema6b, Ttc9c, Elk1, Map2k7, Glcci1, Flywch1, Cxxc5, Vdr, Auts2, Lpin1, AC132444.6, Sc5d, Ptpn14, Hapstr1, Dhcr7, Abhd4, Entpd5,
Trpm6, Osgin1, Calcrl, Wdr54, Eml4, Gclc, Xdh, Apbb1, Acacb, Cblb, Osgin2, Tesk2, Igf2bp3, Il1r1, Plekha1, Atxn1, Yme1l1, Nqo1, H60c, Rnf39, Dennd2b, Pou6f1, Erdr1x, Pstpip2, Sgk1,
Pla2g4a, Mocos, Stk38l, Rpl10a-ps1, Myo1b, Kif5c, Cyb561a3, Foxo3, Arhgef17, Fbrs, Fads2, Cdk20, Gramd1b, Sqle, Egln3, Gm16574, Zmym5, Tmem87b, Ikbkg, Ccr10, Camk2g, Fbxo21, Npepps, Ubxn4, Slx4ip,
Zfp82, Strada, Col5a2, Itga1, Hhat, Klhl15, Gm12161, Cpox, Gm10327, Rassf9, Foxq1, Cyp1b1, Padi3, Fzd7, Fbxw10, Gm12918, Txnrd1, Exoc5, Capn1, Cpeb4, Gm11847, Naip2, Galm, Fosl1, Hspa13,
Bsdc1, Creb5, Gpc1, Ndrg2, Cyb5d1, Eif2ak1, Hyal1, Osbpl2, Chpf2, Gm21769, Tsku, F5, Ero1a, Kpna2rt, Erap1, Antxr2, Alg13, Mbd4, Tnfrsf10b, Pdcd5-ps, Gm9027, Met, Utp25, Tbc1d16, Dr1,
Trdv4, Tbc1d23, Gm2619, Ksr1, Plk3, Slc7a11, Gm7887, Pitpnc1, Adam10, Arid4a, Prr12, Mia2, Hspa4l, Gramd2b, Rsbn1, Gm12058, Tnrc18, Pgm2l1, Map1a, Piga, Hnf1b, Rgs14, Atg2a, Mpp2, Samd9l,
Cbx3-ps6, D16Ertd472e, Acbd5, Kcnd1, Adam19, Tmem260, Esrp2, Sephs1, Snx30, Tnxb, Setd1a, Wls, Edc3, Stard9, Satb2, Zfp846, Cobll1, Dync2i1, E2f7, Cyp1a1, Rest, Gas2l3, Arhgap10, Armc7, Clcn4,
Fcho2, Tsc22d2, Gm21992, Hmgcs1, Pfkfb3, Nrg1, Nedd4l, Cldnd1, Tiparp, Dok4, Gm10439, Tada2b, Mapk7, Rgl3, Pof1b, Cwc25, Map3k20, Gm9385, Zc3h3, Zdhhc9, Rp2, Ptprb, Llph-ps2, Bmf, Prkca

Down-regulated or lower (250):
Fahd2a Pam16 Cst3 Mtg1 Gm2030 Gtpbp8 Fastkd5 Pwwp4a Ccl17 Zfat Gstt1 Dexi Ube2t Htra2 Dph3 Slc29a2 Acyp1 Nsun6 Txnip Siva1 C1ra Gm2546 Rps12-ps3 Aldh6a1 Ypel3
Alg8 Egf Fah Rnaseh1 Sra1 Phykpl Ndufa13 Rpl37rt Renbp Ppbp Prkra Dph1 Ccdc191 Armc6 Rdh10 Slc6a13 Zfp563 Habp4 Timm8b Alb Cpne8 Fbxl6 Glipr2 Ndufaf7 Vmn2r15
Rpl10a 5730409E04Rik Rpl37 Kcnk5 Idh3g Gm9794 Gm29216 Ercc1 Ssu72 Grtp1 Lamtor2 Thg1l Ptpn18 Nfkbiz Nadsyn1 Dhrs3 Gatb Plin2 Myh14 Mpnd Pigf Aspa Ndufa12-ps Emp3 Gm57858
Cox7a2 Gm28503 Spaar Aldh5a1 Bckdk Ccdc12 Traf3ip2 Oxld1 Tomm5 Hbegf Adgrl2 Malsu1 2610524H06Rik Mrpl44 Klk10 Tmem222 Fhl2 Gm15772 Mpp1 Yy2 Limd2 Atp5mc1 Gm6710 Galnt12 Slc37a4
Mief2 S100a1 Fhl1 Ears2 Maoa Vil1 Ssu2 Dtd2 Trex1 Mapk1ip1 Pnpla7 Faim Atox1 Dusp5 Mrpl20 Mgst3 B630019K06Rik Tap2 Btbd6 Znhit6 Mrpl4 Arhgap24 Pcid2 6820408C15Rik Wdr53
Rps26 Olfml3 Hdac10 Alg5 Suclg1 4933430I17Rik Tst Zfp119b Cyb561d2 Gm14494 Nlrc3 6330549D23Rik Gsdme Bbc3 Osgepl1 Nnmt Hba-a1 Aoc1 Deaf1 Il33 Ost4 Rac3 Gm15097 Polr2l Camk2n1
Marchf2 Mettl5 Fabp5 Oma1 Elmod3 H2-Q10 Mrps24 mt-Co2 Sigirr Gm11331 Qtgal Arl6ip4 Ddx28 Diablo Gm13456 Bmal1 Slc26a10 Cars2 Mical2 Pglyrp1 Ggct Atp6v0c-ps2 Dctn3 Stn1 Pdzd7
Sec22a 1700030K09Rik P2rx4 Tmem37 Atp6v0d1 Tufm Rida Flt3l Hip1r Isoc2a Rgs3 Gm4654 Acta2 Polr2i Sh2d4a Il11ra1 Zfp874b Tec Gm14418 Timp1 Tprg1l Klhl8 Cd209c Dtwd2 Icam4
Cdpf1 Rpl38 Ly6m Zfp932 Fancf Ppa2 Upk3bl Cenpv Rbm48 Rps27rt Ccdc57 Abcd4 1700037C18Rik Slpi Zdhhc7 Ciart Il15 Anapc13 Gnb1l Hsd17b10 Rpl3 Serpinb1b 1810009A15Rik S100a13 Eef2kmt
Naa38 Gm7247 Ptges2 Vcf2 Wdr89 Odc1 Eef1akmt1 Fkbpl Saal1 Dcps Mogat2 Col9a3 Ctns Mrpl30 Dbp Arhgef39 Sybu Nthl1 Tyms Gm14735 Yars2 Bicdl2 Tnnc1 Scrn2 Etfrf1

Study: GSE39812
